apratoxin A 6326668 human GSE2742 sample 3071
Homo sapiens, Enrichr library Drug Perturbations from GEO

Study: GSE2742
Set type: genes differentially expressed after treatment with a drug or compound
Resource: http://www.ncbi.nlm.nih.gov/geo/

Up-regulated or higher (211):
GCLC, SLC67A1, FAM162A, RBMX, PARK7, TRIB3, NDUFC2, HMGN2, SPCS2P4, FTH1, FTH1P5, MIR1244-3, DDAH1, KRT18, SLC3A2, COX6A1, CLDN7, PABPC3, CAMK2N1, MDH1, RWDD1, RPS18, LAMA5, ATP1B1, EIF3K,
GPX2, RAC1, ASNS, UBB, G6PD, UBE2S, UBE2M, CYBA, SEC61B, RPS28, GCLM, PSAT1, LAMP1, GNG5, RPL7, SLC12A2, UGDH, CDK2AP1, MRGBP, FTL, ATF4, NDUFC1, HUWE1, ACOT13, NPIPB5,
RTN4, CEBPB, HNRNPL, CCNI, SH3D19, ZNF706, ALG5, SLC25A5, SLC7A11, MT1HL1, S100A10, PRSS3, NDUFB2, HSPA1A, CAPN2, RPL31, PIGP, CYB5R3, TAF10, RPLP0, TUBA1C, RPL37A, CHCHD2, POLR2H, PTDSS1,
EEF1A2, PPP1R11, FAT1, NARS1, SERF2, NSUN5P2, POLR2G, ALDOA, TPT1, TIMM8B, AKR1C2, MTCH1, POLR1D, RPL23, CRYBG1, HSD17B10, PPIA, NDUFA9, RPL21, PTTG1, HAX1, SLC38A1, SLC2A1, NDUFV2, RAB5IF,
EEF1A1, CD81, PSMB6, ATP5F1C, COX7A2L, UBE2E3, CHAC1, YARS1, MT2A, UBC, GAPDH, FAU, TXNRD1, SPATS2L, HMGB1, LGALS3, RPS13, TXN, PABPC1, SET, KCMF1, REXO2, MTHFD2, SULT2B1, GNAS,
ANXA1, SRPRB, ACTG1, AKR1C3, GTF3A, ANXA5, CEBPG, ABCG2, EIF2S2, IRAK1, POP7, TIPARP, RPS15A, DDIT4, FHL2, RPS23, YBX1, ZMPSTE24, SLC31A1, F8A1, YBX3, VAMP7, NQO1, SARS1, SNX3,
LRRC8D, RPL34, PSMG1, SLC38A2, ATP6V0B, LDHA, HSP90AA1, ATP6V0C, RPS27A, CALB2, UBA52, MMADHC, ENGASE, AKR1C1, AKR1B10, TTC17, ACTN4, HINT1, NME1-NME2, PPA2, MAP2K1, EIF1, RPL41, ARPC5L, PYGB,
PTPRK, EPRS1, HDGF, POMP, TUFM, SPINT2, ATP5IF1, PSMA1, HSD17B12, RPS2, HSPH1, HEBP2, AMIGO2, MT1H, POLR2I, PRDX1, EPHX1, IMPA2, RTRAF, RAB13, MT1E, IARS1, PPDPF, RPL19, RNF187,
LOC100505584, RPS17, COX8A, CCT4, S100P, GARS1, SLC7A5, NME1, ANKRD11, TPI1, CARS1

Down-regulated or lower (389):
ACAT2, ACTB, ACTR2, ACTR3, ADAM10, ALDH18A1, AMD1, ANP32A, ANXA10, ANXA13, ANXA2P2, ANXA4, AP2M1, APEX1, ARF1, ARF4, ARPC1A, ARPC3, ARPC5, ATAD2, ATP1A1, ATP5F1A, ATP5F1E, ATP5MG, ATP5MJ,
ATP5PB, ATP5PD, ATP5PF, ATP6AP1, BAG6, BANF1, BSG, BTF3, BZW1, BZW2, C1QBP, C5orf15, CALM2, CALML4, CALU, CAPRIN1, CAPZA2, CAT, CBX1, CBX3, CCNC, CCT2, CCT3, CD151, CD164,
CD24, CD46, CD9, CDC123, CDC20, CDH1, CDK1, CDK4, CKAP5, CKS2, CLIC1, CLNS1A, CNBP, CORO1C, COX5A, COX6C, COX7A2, COX7B, COX7C, CSE1L, CST3, CTSC, CTSH, CYP51A1, DAP3,
DAZAP2, DBI, DDB1, DDX39B, DDX46, DDX5, DEK, DHCR24, DHCR7, DHX15, DHX9, DNMT1, DPM1, DSTNP2, DYNC1I2, DYNLRB1, EEF1A1P9, EEF1D, EEF1G, EEF2, EIF2S3, EIF3D, EIF3I, EIF4A2, EIF4B,
EIF5A, EML4, ENO1, ETS2, EWSR1, FBL, FDFT1, FDPS, FEN1, FIS1, FKBP1A, G3BP1, GANAB, GCNT3, GCSHP5, GDE1, GDI2, GGCT, GLUL, GNG12, GPI, GPX1, GPX4, GSTP1, GTF2IP1,
H1-0, H2AZ1, H3P6, H4C3, HDAC1, HLA-B, HLA-G, HMGA1, HMGB2, HNRNPA1L2, HNRNPA2B1, HNRNPA3, HNRNPAB, HNRNPC, HNRNPF, HNRNPH2, HNRNPK, HSP90AB1, HSP90B1, HSPA5, HSPA8, HSPE1, HYOU1, IDH1, IDI1,
IGFBP6, ILF2, IMP3, IMPDH2, IPO7, IRF3, ITGA6, KDELR1, KDELR2, KLF5, KLK10, KLK6, KPNA2, KRT19, KRT8, LAMTOR3, LASP1, LCN2, LDHB, LGALS3BP, LIN7C, LSM14A, LSM4, LSM7, LY6E,
LYZ, MAGOH, MAPRE1, MARCKSL1, MATR3, MCM2, MCM4, MCM7, MEST, METAP1, MIF, MLEC, MORF4, MORF4L1, MORF4L2, MRPL24, MRPL33, MSN, MYC, MYH9, MYL12A, MYL12B, NAA50, NACA, NCAPG2,
NDUFB4, NDUFS6, NDUFV1, NELFCD, NFE2L1, NGRN, NONO, NOP53, NUCLEOLIN, NUDC, NUDT21, OAT, ODC1, P4HB, PARP1, PCNA, PDIA3, PDIA4, PDIA6, PFDN2, PFN1, PGK1, PHB1, PIH1D1, PKM,
PLAAT3, PLK2, POLD2, POLR2B, POLR2E, POTEKP, PPA1, PPIB, PPP1CA, PPP1CC, PPP2R1A, PPP4C, PRELID3B, PRKAR1A, PRMT1, PRPF6, PSAP, PSMA4, PSMB3, PSMC2, PSMC3, PSMC4, PSMC6, PSMD2, PSMD8,
PSMG2, PTGES3, PUF60, RAB1A, RAB1B, RAB25, RAB6C, RACK1, RAD21, RAD23B, RAN, RANBP1, RBBP4, RBBP7, RCC1, RHOA, RNASET2, RNPEP, RPA1, RPL10, RPL11, RPL13, RPL13A, RPL14, RPL15,
RPL18, RPL18AP3, RPL22, RPL23A, RPL24, RPL26, RPL27A, RPL28, RPL29, RPL3, RPL30, RPL35, RPL35A, RPL36, RPL36A, RPL36AL, RPL37, RPL39, RPL4, RPL6, RPL8, RPL9, RPLP0P6, RPLP1, RPLP2,
RPS14P3, RPS15, RPS24, RPS25, RPS26, RPS27, RPS29, RPS3, RPS7, RPS8, RPSA, RTN3, RUVBL1, S100A11, S100A4, S100A6, SCD, SCP2, SDC1, SDCBP, SDHA, SEC11A, SEH1L, SEPTIN2, SERBP1,
SF3B1, SINHCAF, SKP2, SLC25A3, SLC25A6, SLC44A4, SLC4A2, SMS, SNRPD3, SNRPE, SNRPF, SNRPG, SPINK1, SPINT1, SQLE, SRPRA, SRSF1, SRSF3, SRSF9, SSBP1, STIP1, STT3A, SUMO2, TFRC, TM9SF2,
TM9SF3, TMBIM6, TMED2, TMEM59, TMSB10, TMSB4X, TOMM20, TOMM7, TPX2, TRIM31, TRMT112, TSPAN1, TSPAN3, TSPAN8, TSPO, TUBA1B, TUBA3C, TUBB, TUBB3, TUBB4B, UBA1, UBA2, UBE2N, UBE2V2, UFD1,
UGT1A10, UGT1A4, UGT1A8, UQCRB, UQCRC2, UTP3, VDAC2, XRCC5, XRCC6, YME1L1, YWHAE, YWHAH, YWHAQ, YWHAZ
